Organism: Homo sapiens
Source: Enrichr library LINCS L1000 Chem Pert
Set type: genes differentially expressed after treatment with a drug or compound
Resource: https://clue.io/

Up-regulated or higher (53):
CBFA2T2 SRGN SPPL2B DDB2 NQO2 PLEKHM1 PLXNA1 ATP5F1D BAHCC1 CASP1 CLTA ABL1 PLP1 CACNG5 CCHCR1 PLSCR4 DNM1L CRLF1 UTP25 RFPL2 SH3BP5 PLSCR2 IGHM DIMT1 NOTCH1
NOLC1 BATF DNASE1L1 TMT1A NAXD SNAPC3 PLXDC1 SIKE1 GULP1 CIZ1 SPN INTS9 HEBP1 SLC22A1 LAMB4 HLF ARHGAP26 HRH4 RPL18 SLC38A7 HLTF HBS1L DSG2 CUL9 GMNN
FAM234B PKLR SLC29A1

Down-regulated or lower (84):
- CACNA1I (calcium voltage-gated channel subunit alpha1 I)
- LBR (lamin B receptor)
- CASP10 (caspase 10)
- BCAT2 (branched chain amino acid transaminase 2)
- LLPH (LLP homolog, long-term synaptic facilitation factor)
- CCDC91 (coiled-coil domain containing 91)
- PGGHG (protein-glucosylgalactosylhydroxylysine glucosidase)
- PPIB (peptidylprolyl isomerase B)
- SNHG20 (small nucleolar RNA host gene 20)
- CDKN2D (cyclin dependent kinase inhibitor 2D)
- ANK2 (ankyrin 2)
- IPO9 (importin 9)
- BTBD7 (BTB domain containing 7)
- PSMC6 (proteasome 26S subunit, ATPase 6)
- CD8B (CD8 subunit beta)
- GFAP (glial fibrillary acidic protein)
- HNRNPL (heterogeneous nuclear ribonucleoprotein L)
- PRR5 (proline rich 5)
- PPID (peptidylprolyl isomerase D)
- BABAM2 (BRISC and BRCA1 A complex member 2)
- LSR (lipolysis stimulated lipoprotein receptor)
- CIAO3 (cytosolic iron-sulfur assembly component 3)
- CES3 (carboxylesterase 3)
- TMCO1 (transmembrane and coiled-coil domains 1)
- SNX6 (sorting nexin 6)
- ADSL (adenylosuccinate lyase)
- EIF4A1 (eukaryotic translation initiation factor 4A1)
- NPM1 (nucleophosmin 1)
- GOLGA2 (golgin A2)
- PROS1 (protein S)
- NTRK2 (neurotrophic receptor tyrosine kinase 2)
- UBE2L6 (ubiquitin conjugating enzyme E2 L6)
- CRB1 (crumbs cell polarity complex component 1)
- IGFALS (insulin like growth factor binding protein acid labile subunit)
- ITGB5 (integrin subunit beta 5)
- UTP25 (UTP25 small subunit processome component)
- UBE3C (ubiquitin protein ligase E3C)
- DUSP3 (dual specificity phosphatase 3)
- EXOC2 (exocyst complex component 2)
- CDKN1A (cyclin dependent kinase inhibitor 1A)
- DMAC2 (distal membrane arm assembly component 2)
- IQGAP1 (IQ motif containing GTPase activating protein 1)
- MAPK9 (mitogen-activated protein kinase 9)
- HSPH1 (heat shock protein family H (Hsp110) member 1)
- HHEX (hematopoietically expressed homeobox)
- AMDHD2 (amidohydrolase domain containing 2)
- MTCL1 (microtubule crosslinking factor 1)
- GREM2 (gremlin 2, DAN family BMP antagonist)
- CCL5 (C-C motif chemokine ligand 5)
- CD93 (CD93 molecule)
- ATP2A3 (ATPase sarcoplasmic/endoplasmic reticulum Ca2+ transporting 3)
- AURKA (aurora kinase A)
- AMD1 (adenosylmethionine decarboxylase 1)
- DHX9 (DExH-box helicase 9)
- CSGALNACT2 (chondroitin sulfate N-acetylgalactosaminyltransferase 2)
- ADGRB3 (adhesion G protein-coupled receptor B3)
- ACO2 (aconitase 2)
- ITGB4 (integrin subunit beta 4)
- CPS1 (carbamoyl-phosphate synthase 1)
- ZNF132 (zinc finger protein 132)
- DPYD (dihydropyrimidine dehydrogenase)
- GTF2E2 (general transcription factor IIE subunit 2)
- ATP5MJ (ATP synthase membrane subunit j)
- AZI2 (5-azacytidine induced 2)
- MELK (maternal embryonic leucine zipper kinase)
- BLK (BLK proto-oncogene, Src family tyrosine kinase)
- GUF1 (GTP binding elongation factor GUF1)
- TM9SF3 (transmembrane 9 superfamily member 3)
- CASKIN2 (CASK interacting protein 2)
- ACTB (actin beta)
- RSU1 (Ras suppressor protein 1)
- AKT1 (AKT serine/threonine kinase 1)
- MYL9 (myosin light chain 9)
- AKTIP (AKT interacting protein)
- UBE2C (ubiquitin conjugating enzyme E2 C)
- PTPN13 (protein tyrosine phosphatase non-receptor type 13)
- GM2A (ganglioside GM2 activator)
- DCUN1D4 (defective in cullin neddylation 1 domain containing 4)
- AKR1C1 (aldo-keto reductase family 1 member C1)
- ARPP19 (cAMP regulated phosphoprotein 19)
- LMF2 (lipase maturation factor 2)
- CCDC144A (coiled-coil domain containing 144A)
- PLS1 (plastin 1)
- CENPN (centromere protein N)

Set: CPC014 A549 24H-s1527-10.0
